Organism: Homo sapiens
Source: Enrichr library LINCS L1000 Chem Pert
Set type: genes differentially expressed after treatment with a drug or compound
Resource: https://clue.io/

Up-regulated or higher (151):
ABCA1, ADCYAP1, ADH5, ADSL, ALG12, ANGPT2, AOX1, AP1S1, APEH, ARG2, ARHGAP12, ARHGDIA, ARID4B, ASRGL1, ATN1, ATP11B, ATP6V0E1, BAG3, C2CD2L, C2CD5, CA4, CAPG, CCDC144A, CDH3, CDHR1,
CEP104, CEP76, CFH, CLCNKB, CLIP1, COX7A2, CPD, CYP1A2, DCAF11, DNAH9, DPF2, DPM2, DTL, EIF2B3, ENDOU, EPOR, ERLIN1, FBLN1, FBXO7, FERMT2, GNA11, GRID2, GRIN1, GYS1, HDAC6,
HUS1, IDUA, IFT122, IFT81, IGFALS, IL12A, IL13RA1, IL15, IL16, IMPG1, INHBE, INO80B, INTS9, IQCC, ITCH, ITGA10, ITGA2B, ITPK1, ITPR1, JAK3, KAT8, KCND3, KCNJ12, KCNK5, KCNMA1,
KCNN4, KCNQ1, KERA, KRT4, L1CAM, LMO4, LOC145678, LPAL2, LRFN4, MAB21L1, MACF1, MAP2K2, MEIS3P1, MGRN1, MLEC, MLN, MPZL1, MRPL24, MTERF4, MTMR7, MVB12B, NAP1L1, NCR1, NCR3, NPAS1,
NPAS2, NPDC1, NR4A1, NR4A2, NRP1, NRP2, NRXN2, OGT, OSBPL7, PGAM1, PKLR, PLCE1, PLXNB2, PNP, POLR2I, PPFIBP2, PPIA, PPIC, PPP1CC, PPP2R5D, PREPL, PRPF18, PSD4, PSG3, PTH,
PTK2B, PTMA, PTN, PTPRJ, RAB3GAP1, SIGLEC8, SPICE1, ST8SIA3, SULT1E1, TAPBPL, TBC1D1, TCF12, TCF3, TGFBR2, TGM2, TJAP1, TM9SF1, TMEM223, TRBV10-2, TXNRD1, UBR7, WFDC8, WSB1, ZCCHC24, ZNF821,
ZRSR2

Down-regulated or lower (64):
- LINC01558 (long intergenic non-protein coding RNA 1558)
- ELOC (elongin C)
- ABCF3 (ATP binding cassette subfamily F member 3)
- GORASP2 (golgi reassembly stacking protein 2)
- EHMT1 (euchromatic histone lysine methyltransferase 1)
- PPWD1 (peptidylprolyl isomerase domain and WD repeat containing 1)
- BRD4 (bromodomain containing 4)
- CARHSP1 (calcium regulated heat stable protein 1)
- ACAT2 (acetyl-CoA acetyltransferase 2)
- DNAAF2 (dynein axonemal assembly factor 2)
- LINC00588 (long independently transcribed non-coding RNA 588)
- CSH1 (chorionic somatomammotropin hormone 1)
- CEP135 (centrosomal protein 135)
- KDELR2 (KDEL endoplasmic reticulum protein retention receptor 2)
- ADCY2 (adenylate cyclase 2)
- C6orf62 (chromosome 6 open reading frame 62)
- CEACAM1 (CEA cell adhesion molecule 1)
- FAM163A (family with sequence similarity 163 member A)
- BLNK (B cell linker)
- BTF3 (basic transcription factor 3)
- DOCK2 (dedicator of cytokinesis 2)
- BTC (betacellulin)
- COL6A1 (collagen type VI alpha 1 chain)
- ARHGAP25 (Rho GTPase activating protein 25)
- MACF1 (microtubule actin crosslinking factor 1)
- BUB1 (BUB1 mitotic checkpoint serine/threonine kinase)
- DUSP10 (dual specificity phosphatase 10)
- CD7 (CD7 molecule)
- HEBP1 (heme binding protein 1)
- CALCB (calcitonin related polypeptide beta)
- ARHGAP15 (Rho GTPase activating protein 15)
- CA12 (carbonic anhydrase 12)
- BEND5 (BEN domain containing 5)
- GTF2E2 (general transcription factor IIE subunit 2)
- NTRK2 (neurotrophic receptor tyrosine kinase 2)
- FAM162A (family with sequence similarity 162 member A)
- ACSBG1 (acyl-CoA synthetase bubblegum family member 1)
- EDNRB (endothelin receptor type B)
- ADGRF5 (adhesion G protein-coupled receptor F5)
- ATP7A (ATPase copper transporting alpha)
- CLDN7 (claudin 7)
- BCR (BCR activator of RhoGEF and GTPase)
- SLC25A16 (solute carrier family 25 member 16)
- HLTF (helicase like transcription factor)
- CCL11 (C-C motif chemokine ligand 11)
- NOP14-AS1 (NOP14 antisense RNA 1)
- CREBBP (CREB binding lysine acetyltransferase)
- ARHGAP28 (Rho GTPase activating protein 28)
- CDH2 (cadherin 2)
- GMNN (geminin DNA replication inhibitor)
- SDHB (succinate dehydrogenase complex iron sulfur subunit B)
- CALM1 (calmodulin 1)
- CRHR1 (corticotropin releasing hormone receptor 1)
- CIB2 (calcium and integrin binding family member 2)
- BLOC1S1 (biogenesis of lysosomal organelles complex 1 subunit 1)
- SLC37A4 (solute carrier family 37 member 4)
- SKIC2 (SKI2 subunit of superkiller complex)
- CHD7 (chromodomain helicase DNA binding protein 7)
- BMP2K (BMP2 inducible kinase)
- BMAL1 (basic helix-loop-helix ARNT like 1)
- TMCO1 (transmembrane and coiled-coil domains 1)
- SMIM8 (small integral membrane protein 8)
- CUL3 (cullin 3)
- TNK2 (tyrosine kinase non receptor 2)

Set: CPC003 HA1E 6H-sulconazole nitrate-10.0
